Organism: Homo sapiens
Source: Enrichr library LINCS L1000 CRISPR KO Consensus Sigs
Set type: genes differentially expressed after knockdown, knockout, mutation or overexpression of the named gene
Resource: https://maayanlab.cloud/sigcom-lincs/#/Download

Up-regulated or higher (244):
ABCG1, ABHD6, ADGRF5, AFF4, AGO3, AHCY, AHNAK, AK2, ANKHD1, ANO1, ANP32B, ANXA6, AP2B1, APH1A, APOBEC3B, ARHGDIB, ASCL1, ATP8B4, AZIN1, AZU1, BAMBI, BASP1, BAX, BBX, BCL2A1,
BOP1, BSPRY, BTG3, CALB2, CALML3, CANT1, CCND2, CD320, CD34, CDC27, CDC42, CDKN3, CEBPG, CGA, CGGBP1, CGRRF1, CHD1L, CHEK1, CHRM3, CHRNA9, CLDN3, COL2A1, COMMD8, COTL1, CRABP2,
CRELD2, CRIP1, CRLF1, CSNK1A1, CTSG, CTSZ, CTTN, CXCL3, DDX1, DENND1B, DERL2, DLST, DNAJC3, DNAJC7, DUSP2, DYNC1LI2, ENC1, ENPP1, ETS1, FABP5, FKBP10, FRS2, FUT1, FXR1, GABPB1,
GAL, GATAD2A, GATC, GMPS, GNA13, GOLIM4, GOLT1B, GPER1, GPHN, GPR88, GRB2, GRB7, GSK3B, GTF2H4, HAL, HEBP2, HIRA, HNRNPA0, HOMER3, HSPA1A, HSPA5, HSPA8, HTRA1, HUS1, IER3IP1,
IFI27, IFT74, IGF2BP2, IGFBP4, INHBB, IRX5, ITCH, KDM2A, KDM5A, KIT, KLF9, LAPTM4B, LGALSL, LMNB1, LMO4, LSM5, LYN, LYRM4, MAP7, MATN2, MBP, MCL1, MCM6, MCUR1, ME2,
MECOM, MED1, MED21, MED24, METTL5, MICALL1, MMP9, MNAT1, MOCOS, MRPL11, MRPL13, MRPL19, MRPL58, MRPL9, MRPS30, MRS2, MYO1B, NAPG, NBN, NDC1, NETO2, NFKBIE, NIT2, NOL11, NPIPB3,
NPM3, NPR3, NUP155, OLFML2A, PAWR, PCCB, PCSK1N, PDAP1, PDIA3, PDIA6, PELI1, PLAU, PLCB3, PLEKHF2, PMAIP1, POLE2, POLR3G, PPA1, PPT1, PRG2, PRPF4, PRTN3, PSMB2, PSMD12, PSMD3,
PSTPIP2, PTBP3, PTEN, PTHLH, PTPN7, PTPRD, PTPRN2, RAB11FIP1, RAD23B, RALA, RAPGEF5, RBM28, RGS10, RIPK2, RNASE1, RNASE2, RRP7A, RSRC1, S100A2, S100A9, SAMSN1, SDC2, SDF2L1, SEMA4C, SFPQ,
SHB, SIRAL2, SIX1, SLC12A2, SLC12A8, SLC29A1, SMAD5, SMURF2, SPATS2L, SPR, SPRED2, SPTAN1, STAB1, STOML2, SUV39H1, SWAP70, SYNCRIP, TAGLN2, TANK, TDO2, TENT5C, TFAM, TFDP2, THBD, TIPIN,
TLK2, TLR4, TMEM176A, TRAPPC3, TXNL1, U2AF1, UCK2, VEGFA, XPO4, YME1L1, YWHAQ, ZC2HC1A, ZIC1, ZMYND8, ZNF148, ZNF264, ZNF395, ZNF586, ZNF721

Down-regulated or lower (246):
MICAL1, DVL3, ACVR1B, TPM2, MFAP4, SLPI, SGK1, IFI16, WNT5A, RNASET2, AZGP1, MME, MANSC1, CTSB, UBL3, COL6A3, PIP, SYT1, RUNX3, HLF, TUBA1A, IFITM3, CXCL12, LAMC1, CCL19,
CHST1, IFITM2, SEMA3C, FGFR3, ZBTB18, GMPR, SIAH2, LEPROTL1, ADD3, ADM, CRISPLD2, LRIG1, GALNT12, MEIS1, MFAP5, NID2, TMEM45A, REEP1, KLHL41, AKR1C3, UBR7, CEP68, TSPAN13, PRDX2, CEACAM5,
TNFSF13, MPP1, ABAT, MPC1, NIT1, FXYD3, RPS6KA2, SCML1, PMM2, CD99, ACTA1, TFF1, C1S, FBLN1, CLIP3, NAT1, DHRS2, TUBA4A, PXDN, GPX1, MSRA, SERINC5, CIAPIN1, PROM1, CTNND1,
ZFP36L2, RECK, TCL1A, CHST15, TAX1BP3, DEPP1, SPARC, NLGN4X, WLS, FABP4, ASAH1, PFKM, RHBDF1, HACD1, MOXD1, KDM3A, TCIM, FEZ1, SEC24C, CHI3L1, EGR2, TUBB6, SVEP1, TGM2, TMOD1,
AKR1C2, SMC1A, SNCA, SFRP1, ADH1B, CCNF, FTH1, SLC6A8, DNASE1L1, ADO, AOC3, RARRES1, TNFRSF10B, KCNS3, PERP, GPNMB, ITIH5, TSPAN7, CEACAM7, CLCN3, PIEZO1, SMPDL3A, PLAGL1, EEF1A2, COL1A2,
EML1, IFI30, CHCHD7, MYH10, ALOX5, DEFB1, OGN, SLC19A2, NCK1, LAMA4, INPP4A, ANPEP, MMP7, ADGRE5, CPS1, DNAJA3, GNG11, KIAA0513, GNAS, CD200, HNRNPA3, OLFM4, ADA2, MAGEA3, HACD3,
DSP, S100A14, TMEM47, TMEM255A, ST6GAL1, CCN2, XPO7, CSGALNACT1, ADIPOQ, UGT2B28, C3, COBLL1, CLDN10, OPTN, COL4A5, ZNF185, HPGD, PDZK1IP1, PLS1, MYBPC1, SLC6A14, FSD1, CFB, TLE4, PDZRN3,
LEF1, PGD, NELL2, TNNI2, KRT17, STK39, CEACAM6, CHRDL1, CCL2, CXCR4, KRT19, COL14A1, SERPINA1, MAGEA6, FUCA1, GAS1, TGFBR3, IGF2BP3, ENTPD4, GAS7, FOXO1, FBLN5, SULT1A1, PALLD, MS4A4A,
SUB1, VPREB1, PDE4A, JCHAIN, PTPRM, F13A1, VCL, NRN1, SOD2, PDXDC1, FAM8A1, LUM, OXTR, NR2F1, KYNU, SCD, AKAP12, SPP1, OSBPL3, TBC1D9, CERK, PSD3, DHRS1, ABHD3, TSPAN8,
SLC1A1, AKR1B1, ADCY9, ADI1, IQGAP2, GATA3, F2RL1, SLC2A1, LTF, C1RL, NPY, FMO2, SRPX, FHL1, SC5D, APOD, DCN, ADAMTS1, PUDP, CCN3, CRISP3

Gene list: ABCC1
